Organism: Homo sapiens
Source: Harmonizome dataset Tahoe Therapeutics Tahoe 100M Perturbation Atlas
Set type: drug perturbation
Association: gene-drug perturbation associations by differential expression of gene following drug perturbation
Measurement: gene expression by RNA-seq

Increased expression (100):
AKAP12 BAIAP2L1 PLEC FLNB ITPRID2 MYH9 AHNAK LAMB3 EZR CD55 SMURF1 LMO7 VCAN PTMA DSPP KCNK1 SRRM2 SPTBN1 ESYT2 PSD3 NPSR1 ITGB1 COL17A1 PABPC1 SLC35F3
PGK1 SLC38A2 KRT18 EIF1 ARPC1B ACTN4 GRB10 EGFR HNRNPA2B1 NCOR2 PPP1R15A IGFBP3 GPRC5A SACK1A SKAP2 GCNT3 TMSB10 MAP4K4 VIM MYL6 KIRREL1 CEACAM1 PDE4D YWHAZ RABGAP1L
PRELID2 CD2AP KRT8 HSP90B1 KDM3A MPRIP ATP2B4 CAPRIN2 MACF1 FAM13A LAMA4 PITPNC1 TNIP1 OPTN LHFPL2 PJA2 TMSB4X SEMA3B CTNND1 AHNAK2 AKAP13 CD9 SLK HMGA2 CALM2
TBC1D8 NUMA1 HNRNPU FAT1 KTN1 DST FAM107B ELF3 EMP1 PTPRN2 LPP HNRNPH1 SF3B1 TCF7L2 SUN1 FERMT1 B4GALT5 OGA CEACAM6 ITGA6 PTPRR DIAPH2 ITPR3 RAD21 MYOF

Decreased expression (100):
- GAPDH (glyceraldehyde-3-phosphate dehydrogenase)
- POTEF (POTE ankyrin domain family member F)
- NDRG1 (N-myc downstream regulated 1)
- HMGA1 (high mobility group AT-hook 1)
- ITGA2 (integrin subunit alpha 2)
- FTH1 (ferritin heavy chain 1)
- FOSL1 (FOS like 1, AP-1 transcription factor subunit)
- ETS1 (ETS proto-oncogene 1, transcription factor)
- RTN4 (reticulon 4)
- EGR1 (early growth response 1)
- ZSWIM6 (zinc finger SWIM-type containing 6)
- UBC (ubiquitin C)
- ERRFI1 (ERBB receptor feedback inhibitor 1)
- ANXA2 (annexin A2)
- RAB7A (RAB7A, member RAS oncogene family)
- AP3S1 (adaptor related protein complex 3 subunit sigma 1)
- DSG2 (desmoglein 2)
- PHLDA1 (pleckstrin homology like domain family A member 1)
- GLS2 (glutaminase 2)
- PPDPF (pancreatic progenitor cell differentiation and proliferation factor)
- FTL (ferritin light chain)
- H1-0 (H1.0 linker histone)
- ERC2 (ELKS/RAB6-interacting/CAST family member 2)
- EML4 (EMAP like 4)
- CAPN2 (calpain 2)
- LMTK2 (lemur tail kinase 2)
- EIF4G2 (eukaryotic translation initiation factor 4 gamma 2)
- LDHA (lactate dehydrogenase A)
- STAU1 (staufen double-stranded RNA binding protein 1)
- RHEB (Ras homolog, mTORC1 binding)
- SERPINB1 (serpin family B member 1)
- VCL (vinculin)
- UBE2D3 (ubiquitin conjugating enzyme E2 D3)
- TNFRSF6B (TNF receptor superfamily member 6b)
- CDCP1 (CUB domain containing protein 1)
- OSMR (oncostatin M receptor)
- TXNRD1 (thioredoxin reductase 1)
- PTPN12 (protein tyrosine phosphatase non-receptor type 12)
- PPP2CA (protein phosphatase 2 catalytic subunit alpha)
- MAPK8 (mitogen-activated protein kinase 8)
- RPLP1 (ribosomal protein lateral stalk subunit P1)
- MORF4L2 (mortality factor 4 like 2)
- HSP90AA1 (heat shock protein 90 alpha family class A member 1)
- EFNA5 (ephrin A5)
- RABGEF1 (RAB guanine nucleotide exchange factor 1)
- RUNX1 (RUNX family transcription factor 1)
- PSMD14 (proteasome 26S subunit, non-ATPase 14)
- NUP98 (nucleoporin 98 and 96 precursor)
- VEZT (vezatin, adherens junctions transmembrane protein)
- CRY1 (cryptochrome circadian regulator 1)
- CLINT1 (clathrin interactor 1)
- WWC1 (WW and C2 domain containing 1)
- HMGCS1 (3-hydroxy-3-methylglutaryl-CoA synthase 1)
- HIVEP2 (HIVEP zinc finger 2)
- RPS2 (ribosomal protein S2)
- SPRED2 (sprouty related EVH1 domain containing 2)
- SGMS2 (sphingomyelin synthase 2)
- CAB39 (calcium binding protein 39)
- RHOA (ras homolog family member A)
- HPCAL1 (hippocalcin like 1)
- RPS16 (ribosomal protein S16)
- NOP58 (NOP58 ribonucleoprotein)
- NRIP1 (nuclear receptor interacting protein 1)
- AGO3 (argonaute RISC catalytic component 3)
- IL6ST (interleukin 6 cytokine family signal transducer)
- ZFP36 (ZFP36 zinc finger CCCH-type)
- TGM2 (transglutaminase 2)
- PTBP3 (polypyrimidine tract binding protein 3)
- MTPN (myotrophin)
- BLZF1 (basic leucine zipper nuclear factor 1)
- RPL30 (ribosomal protein L30)
- SH3RF1 (SH3 domain containing ring finger 1)
- TSC22D2 (TSC22 domain family member 2)
- CHCHD2 (coiled-coil-helix-coiled-coil-helix domain containing 2)
- IRF2BP2 (interferon regulatory factor 2 binding protein 2)
- ATP5F1B (ATP synthase F1 subunit beta)
- RAP1B (RAP1B, member of RAS oncogene family)
- IPO7 (importin 7)
- FOXO3 (forkhead box O3)
- NABP1 (nucleic acid binding protein 1)
- TUBB4B (tubulin beta 4B class IVb)
- MAP1LC3B (microtubule associated protein 1 light chain 3 beta)
- NAMPT (nicotinamide phosphoribosyltransferase)
- RPL9 (ribosomal protein L9)
- RIN2 (Ras and Rab interactor 2)
- VMP1 (vacuole membrane protein 1)
- SF1 (splicing factor 1)
- CELF1 (CUGBP Elav-like family member 1)
- BRWD3 (bromodomain and WD repeat domain containing 3)
- RPL7 (ribosomal protein L7)
- UGCG (UDP-glucose ceramide glucosyltransferase)
- RPL28 (ribosomal protein L28)
- TJP1 (tight junction protein 1)
- PHF20L1 (PHD finger protein 20 like 1)
- BHLHE40 (basic helix-loop-helix family member e40)
- RAB1A (RAB1A, member RAS oncogene family)
- RAB22A (RAB22A, member RAS oncogene family)
- ABL2 (ABL proto-oncogene 2, non-receptor tyrosine kinase)
- ABTB3 (ankyrin repeat and BTB domain containing 3)
- KPNA4 (karyopherin subunit alpha 4)

Gene set: Edoxaban (tosylate monohydrate)_AsPC-1
Edoxaban (tosylate monohydrate) perturbation in AsPC-1 cell line (Tahoe Therapeutics)
